Gene list: BRD-K70681322
Species: Homo sapiens
Database: Harmonizome dataset LINCS L1000 CMAP Chemical Perturbation Consensus Signatures
Set type: small molecule perturbation
Association: gene-small molecule associations by differential expression of gene following small molecule perturbation
Measurement: gene expression by L1000 assay

Increased expression (30):
- SRC (SRC proto-oncogene, non-receptor tyrosine kinase)
- FSTL4 (follistatin like 4)
- CLDN18 (claudin 18)
- GKN1 (gastrokine 1)
- MYOC (myocilin)
- MT1X (metallothionein 1X)
- ITGAE (integrin subunit alpha E)
- EMC6 (ER membrane protein complex subunit 6)
- MT1H (metallothionein 1H)
- SAP30BP (SAP30 binding protein)
- IDE (insulin degrading enzyme)
- MT2A (metallothionein 2A)
- QSER1 (glutamine and serine rich 1)
- MT1HL1 (metallothionein 1H like 1)
- PGC (progastricsin)
- USPL1 (ubiquitin specific peptidase like 1)
- LIPF (lipase F, gastric type)
- TAC3 (tachykinin precursor 3)
- JMJD6 (jumonji domain containing 6, arginine demethylase and lysine hydroxylase)
- CCL24 (C-C motif chemokine ligand 24)
- MUC6 (mucin 6, oligomeric mucus/gel-forming (gene/pseudogene))
- SIK1 (salt inducible kinase 1)
- CWF19L1 (CWF19 like cell cycle control factor 1)
- ELOA (elongin A)
- MT1E (metallothionein 1E)
- SLC66A3 (solute carrier family 66 member 3)
- GREM2 (gremlin 2, DAN family BMP antagonist)
- H3C1 (H3 clustered histone 1)
- CBLIF (cobalamin binding intrinsic factor)
- INSRR (insulin receptor related receptor)

Decreased expression (16):
VPS28, CUL4B, PLPP1, CFAP69, CTNNA2, UBE4A, PGAM1, CLMN, EPYC, SELENOP, MUC16, ZNF506, RALBP1, ARHGAP44, SHANK2, TTC9
